# Flumatinib (mesylate)_A498

Organism: Homo sapiens
Source: Harmonizome dataset Tahoe Therapeutics Tahoe 100M Perturbation Atlas
Set type: drug perturbation
Association: gene-drug perturbation associations by differential expression of gene following drug perturbation
Measurement: gene expression by RNA-seq

Flumatinib (mesylate) perturbation in A498 cell line (Tahoe Therapeutics)

Increased expression (100):
MYH9, CXCL8, VIM, KCNMA1, SPTBN1, CCL2, GPC6, CD44, HSP90AB1, VCL, TRIO, NAV2, NRP2, FLNA, YWHAG, YWHAQ, PLEC, EEF2, PAX8, FMNL2, GLS2, CRIM1, BIRC3, KLF7, OSBPL3,
ABTB2, HSP90AA1, CALR, YWHAZ, RPL4, HNRNPA2B1, MDM2, APP, SDC4, ANKRD33B, PLK2, UBA6, DENND2B, PPP1R15A, PABPC1, ANXA2, DCBLD2, KIRREL1, ANKRD10, ITGAV, PGK1, P3H2, AKR1B1, NAP1L1, ARL6IP1,
ATP13A3, AGAP1, CADM1, FAT1, TOP2A, UGCG, SCD, ANLN, AKR1B10, RNF220, RIPK4, ARHGAP26, KLF6, PKM, RNF213, COL4A1, CSF1, ECT2, KIRREL3, ANXA5, SOD2, SRRM2, G3BP1, TPM3, MACF1,
RPL3, LRRFIP2, CAV1, ITPR3, RAD23B, ADAM17, HDAC9, ICAM1, PALM2AKAP2, FRMD5, TJP2, HNRNPA1, SPATS2L, ZMIZ1, HUWE1, SLC2A1, PTTG1IP, FRMD4A, UACA, ENO1, ITGA3, LPP, CD46, DNAJB6, EGFR

Decreased expression (100):
- RPS6 (ribosomal protein S6)
- NAMPT (nicotinamide phosphoribosyltransferase)
- TXNRD1 (thioredoxin reductase 1)
- GAPDH (glyceraldehyde-3-phosphate dehydrogenase)
- FTL (ferritin light chain)
- IGFBP3 (insulin like growth factor binding protein 3)
- ASPH (aspartate beta-hydroxylase)
- NDRG1 (N-myc downstream regulated 1)
- GLIS3 (GLIS family zinc finger 3)
- POTEF (POTE ankyrin domain family member F)
- UBC (ubiquitin C)
- ZCCHC7 (zinc finger CCHC-type containing 7)
- RPS2 (ribosomal protein S2)
- P4HB (prolyl 4-hydroxylase subunit beta)
- NOP58 (NOP58 ribonucleoprotein)
- GCC2 (GRIP and coiled-coil domain containing 2)
- AP2B1 (adaptor related protein complex 2 subunit beta 1)
- TANC2 (tetratricopeptide repeat, ankyrin repeat and coiled-coil containing 2)
- B2M (beta-2-microglobulin)
- HSPB1 (heat shock protein family B (small) member 1)
- H3-3B (H3.3 histone B)
- TAX1BP1 (Tax1 binding protein 1)
- SLC7A11 (solute carrier family 7 member 11)
- MTDH (metadherin)
- ZFAND3 (zinc finger AN1-type containing 3)
- EFHD2 (EF-hand domain family member D2)
- PTMA (prothymosin alpha)
- RPLP1 (ribosomal protein lateral stalk subunit P1)
- CTSD (cathepsin D)
- ASH1L (ASH1 like histone lysine methyltransferase)
- SRPK2 (SRSF protein kinase 2)
- IARS1 (isoleucyl-tRNA synthetase 1)
- VPS13B (vacuolar protein sorting 13 homolog B)
- NR3C1 (nuclear receptor subfamily 3 group C member 1)
- MKLN1 (muskelin 1)
- VEGFA (vascular endothelial growth factor A)
- UBXN4 (UBX domain protein 4)
- NHERF1 (NHERF family PDZ scaffold protein 1)
- ANKHD1 (ankyrin repeat and KH domain containing 1)
- RPS13 (ribosomal protein S13)
- CHCHD2 (coiled-coil-helix-coiled-coil-helix domain containing 2)
- TUSC3 (tumor suppressor candidate 3)
- UBR5 (ubiquitin protein ligase E3 component n-recognin 5)
- RAB1A (RAB1A, member RAS oncogene family)
- HSP90B1 (heat shock protein 90 beta family member 1)
- MON2 (MON2 regulator of endosome-to-Golgi trafficking)
- TAOK1 (TAO kinase 1)
- KYNU (kynureninase)
- UBE2H (ubiquitin conjugating enzyme E2 H)
- ATP5F1B (ATP synthase F1 subunit beta)
- LITAF (lipopolysaccharide induced TNF factor)
- TPT1 (tumor protein, translationally-controlled 1)
- RPL38 (ribosomal protein L38)
- RBM39 (RNA binding motif protein 39)
- RPL28 (ribosomal protein L28)
- CDCP1 (CUB domain containing protein 1)
- TAOK3 (TAO kinase 3)
- RRBP1 (ribosome binding protein 1)
- ACBD3 (acyl-CoA binding domain containing 3)
- RPL12 (ribosomal protein L12)
- RHEB (Ras homolog, mTORC1 binding)
- MYADM (myeloid associated differentiation marker)
- GOLGB1 (golgin B1)
- ZSWIM6 (zinc finger SWIM-type containing 6)
- EIF1 (eukaryotic translation initiation factor 1)
- CMSS1 (cms1 ribosomal small subunit homolog)
- UBN2 (ubinuclein 2)
- HM13 (histocompatibility minor 13)
- BAZ2A (bromodomain adjacent to zinc finger domain 2A)
- CNBP (CCHC-type zinc finger nucleic acid binding protein)
- GOLM2 (golgi membrane protein 2)
- ZBTB20 (zinc finger and BTB domain containing 20)
- MAP1LC3B (microtubule associated protein 1 light chain 3 beta)
- DDX56 (DEAD-box helicase 56)
- PPIB (peptidylprolyl isomerase B)
- IFIT2 (interferon induced protein with tetratricopeptide repeats 2)
- RAI14 (retinoic acid induced 14)
- TARS1 (threonyl-tRNA synthetase 1)
- MT2A (metallothionein 2A)
- WSB1 (WD repeat and SOCS box containing 1)
- NIPBL (NIPBL cohesin loading factor)
- NSRP1 (nuclear speckle splicing regulatory protein 1)
- CP (ceruloplasmin)
- FBXL17 (F-box and leucine rich repeat protein 17)
- TASOR2 (transcription activation suppressor family member 2)
- HERPUD1 (homocysteine inducible ER protein with ubiquitin like domain 1)
- ARIH1 (ariadne RBR E3 ubiquitin protein ligase 1)
- RPS19 (ribosomal protein S19)
- CADPS2 (calcium dependent secretion activator 2)
- NUP98 (nucleoporin 98 and 96 precursor)
- LOXL2 (lysyl oxidase like 2)
- TMSB10 (thymosin beta 10)
- TMEM165 (transmembrane protein 165)
- CHD9 (chromodomain helicase DNA binding protein 9)
- RABGEF1 (RAB guanine nucleotide exchange factor 1)
- RPLP2 (ribosomal protein lateral stalk subunit P2)
- SAA2 (serum amyloid A2)
- FAF1 (Fas associated factor 1)
- SETX (senataxin)
- SCFD2 (sec1 family domain containing 2)
